# Genes Up-Regulated In Influence Of REST Knock Down On Expression In HdhQ7 Control Mice GSE42107

Organism: Mus musculus
Source: Enrichr library HDSigDB Mouse 2021
Set type: gene signatures collected for Huntington's disease research
Resource: https://www.hdinhd.org/

Genes (98):
Actr6, Adamts19, Adgra3, Aebp2, Arap1, Arfrp1, Arhgap39, Asph, Bcr, Bysl, Ccdc92, Cdh18, Cdk2ap1rt, Cela3b, Cfl1, Crabp2, Dapk3, Dck, Dhx9, Dido1, Dlgap2, Dnah1, Enc1, Eps8l1, Esco1,
F2r, Fabp5, Fam89a, Fat3, Fbxo32, Fcer1g, Fignl1, Fkbp8, Foxd4, Foxp1, Ftsj3, Gpr22, Gtsf1, Hmgcs2, Hoxa9, Hspb6, Huwe1, Inhbe, Jag1, Klf4, Klhl32, Kyat3, Lrrfip1, Mbtps2, Mdp1,
Mgarp, Mia3, Mrps2, Muc1, Neu4, Ngfr, Nod1, Osbp2, Pick1, Pitrm1, Plppr1, Ppm1k, Ppp1r7, Ppp3cb, Psmd11, Rabep1, Rfx7, Rhoj, Rnf17, S100b, Safb, Saraf, Sart1, Saxo6, Sh3kbp1,
Shisa9, Slc25a3, Slc2a2, Slc5a10, Smarca2, Snx13, Sorbs1, Spag6l, Sphk2, Taf9b, Tgfb1i1, Thumpd1, Tln2, Tph2, Tti2, Ttyh2, Tut1, Ubtf, Vgll4, Vps13c, Zc3h14, Zc3hav1, Zcwpw1

Study: GSE42107
